Gene set: Perturb_4396_KD_SUV39H1_SRP290196
Species: Homo sapiens
Database: Harmonizome dataset PerturbAtlas Signatures of Differentially Expressed Genes for Gene Perturbations
Description: KD perturbation targeting SUV39H1 in diffuse large B-cell lymphoma U937 cell line (Study accession: SRP290196) (PerturbAtlas)
Set type: gene perturbation
Association: gene-gene perturbation associations by differential expression of gene A following perturbation of gene B
Measurement: gene expression by RNA-seq

Increased expression (100):
SUMF2, CCL2, CPT1A, SQSTM1, NIBAN1, NCF4, PLIN2, ADGRE5, RNF213, PLEC, EIF2AK2, SIGLEC6, DICER1, TNFAIP2, GRN, RAC2, MYO1G, MYO1F, IFI6, NKTR, GTPBP2, MROH1, NISCH, FCGRT, NCSTN,
AHNAK, C3, DENND3, ARPC3, IQGAP3, MRC2, SH3BP2, TAPBP, CCNL2, APLP2, NADK, ATP2B4, RASAL3, RNF24, RAB44, OAS3, PTPRC, GIGYF1, ARAP1, GUSB, CUL9, ARHGAP4, ANLN, DMXL2, STAT1,
ITGAL, FAM111A, AARS1, AP5Z1, CHI3L1, HCK, OGT, SKI, CREG1, LAIR1, ADAM9, COL9A2, PLD3, NFKBIE, IGF2R, NPC2, HLA-B, HLA-A, NOTCH2, EFCAB14, H6PD, CTSD, GNS, LYZ, TADA2A,
B2M, ASAH1, SPTLC2, GPNMB, UBR4, UAP1L1, AZU1, PSAT1, VEGFA, MYO9B, CBL, AKR1A1, MAN2B2, RAB8B, PSAP, DENND4B, CLIC4, STAT6, ACADVL, QSOX1, IFI16, SUN2, HLA-C, HLA-E, NBEAL2

Decreased expression (100):
- PITX3 (paired like homeodomain 3)
- RPL26L1 (ribosomal protein L26 like 1)
- PTGER2 (prostaglandin E receptor 2)
- EML1 (EMAP like 1)
- CCZ1B (CCZ1B vacuolar protein trafficking and biogenesis associated)
- AVEN (apoptosis and caspase activation inhibitor)
- LMO1 (LIM domain only 1)
- MRPL54 (mitochondrial ribosomal protein L54)
- MREG (melanoregulin)
- TERT (telomerase reverse transcriptase)
- RIDA (reactive intermediate imine deaminase A)
- RPUSD2 (RNA pseudouridine synthase domain containing 2)
- TIMM9 (translocase of inner mitochondrial membrane 9)
- FERMT1 (FERM domain containing kindlin 1)
- PITX1 (paired like homeodomain 1)
- ANXA2R (annexin A2 receptor)
- FAM81A (family with sequence similarity 81 member A)
- CLCN2 (chloride voltage-gated channel 2)
- MRPL23 (mitochondrial ribosomal protein L23)
- IL2RB (interleukin 2 receptor subunit beta)
- TBC1D4 (TBC1 domain family member 4)
- COQ3 (coenzyme Q3, methyltransferase)
- NUDT15 (nudix hydrolase 15)
- CCNE1 (cyclin E1)
- THAP4 (THAP domain containing 4)
- PCOLCE2 (procollagen C-endopeptidase enhancer 2)
- ANAPC15 (anaphase promoting complex subunit 15)
- DTD1 (D-aminoacyl-tRNA deacylase 1)
- GNB1L (G protein subunit beta 1 like)
- TSPAN5 (tetraspanin 5)
- L3MBTL3 (L3MBTL histone methyl-lysine binding protein 3)
- NTHL1 (nth like DNA glycosylase 1)
- DMAC1 (distal membrane arm assembly component 1)
- SHROOM2 (shroom family member 2)
- DUSP2 (dual specificity phosphatase 2)
- BEND3 (BEN domain containing 3)
- POLR1G (RNA polymerase I subunit G)
- THG1L (tRNA-histidine guanylyltransferase 1 like)
- PRR7 (proline rich 7, synaptic)
- LYRM1 (LYR motif containing 1)
- ZNF584 (zinc finger protein 584)
- NTRK3 (neurotrophic receptor tyrosine kinase 3)
- NKRF (NFKB repressing factor)
- E2F5 (E2F transcription factor 5)
- C3orf80 (chromosome 3 open reading frame 80)
- GOLGA7B (golgin A7 family member B)
- SLAMF8 (SLAM family member 8)
- RUNX2 (RUNX family transcription factor 2)
- SLC12A2 (solute carrier family 12 member 2)
- LOC124902392 (uncharacterized LOC124902392)
- ART3 (ADP-ribosyltransferase 3 (inactive))
- PINX1 (PIN2 (TERF1) interacting telomerase inhibitor 1)
- KCNN2 (potassium calcium-activated channel subfamily N member 2)
- ENTPD7 (ectonucleoside triphosphate diphosphohydrolase 7)
- PAGE1 (PAGE family member 1)
- NEGR1 (neuronal growth regulator 1)
- FXN (frataxin)
- POLR3G (RNA polymerase III subunit G)
- WFDC1 (WAP four-disulfide core domain 1)
- FNDC10 (fibronectin type III domain containing 10)
- RPP40 (ribonuclease P/MRP subunit p40)
- ALKBH2 (alkB homolog 2, alpha-ketoglutarate dependent dioxygenase)
- GRIN3A (glutamate ionotropic receptor NMDA type subunit 3A)
- MRPL12 (mitochondrial ribosomal protein L12)
- PRKAR2B (protein kinase cAMP-dependent type II regulatory subunit beta)
- FKBP14 (FKBP prolyl isomerase 14)
- USE1 (unconventional SNARE in the ER 1)
- SPATA13 (spermatogenesis associated 13)
- LDLRAD3 (low density lipoprotein receptor class A domain containing 3)
- H1-2 (H1.2 linker histone, cluster member)
- HSD11B1 (hydroxysteroid 11-beta dehydrogenase 1)
- CHCHD4 (coiled-coil-helix-coiled-coil-helix domain containing 4)
- RASL11A (RAS like family 11 member A)
- CTXN1 (cortexin 1)
- SCFD2 (sec1 family domain containing 2)
- ADGRA3 (adhesion G protein-coupled receptor A3)
- TMEM158 (transmembrane protein 158)
- FRMPD2 (FERM and PDZ domain containing 2)
- BRD3OS (BRD3 opposite strand)
- CBR1 (carbonyl reductase 1)
- GATB (glutamyl-tRNA amidotransferase subunit B)
- LANCL2 (LanC like glutathione S-transferase 2)
- WARS2 (tryptophanyl tRNA synthetase 2, mitochondrial)
- DMWD (DM1 locus, WD repeat containing)
- NLRP7 (NLR family pyrin domain containing 7)
- TRIM71 (tripartite motif containing 71)
- NDUFAF2 (NADH:ubiquinone oxidoreductase complex assembly factor 2)
- LIMS2 (LIM zinc finger domain containing 2)
- EXOSC4 (exosome component 4)
- RGS16 (regulator of G protein signaling 16)
- PMM2 (phosphomannomutase 2)
- ACOX2 (acyl-CoA oxidase 2)
- KRT9 (keratin 9)
- ZNG1B (Zn regulated GTPase metalloprotein activator 1B)
- ZNG1A (Zn regulated GTPase metalloprotein activator 1A)
- ECE2 (endothelin converting enzyme 2)
- HS3ST2 (heparan sulfate-glucosamine 3-sulfotransferase 2)
- CSPG4 (chondroitin sulfate proteoglycan 4)
- ENDOD1 (endonuclease domain containing 1)
- TCF4 (transcription factor 4)
